Gene list: CPC005 A549 6H-lomatin-10.0
Species: Homo sapiens
Database: Enrichr library LINCS L1000 Chem Pert
Set type: genes differentially expressed after treatment with a drug or compound
Resource: https://clue.io/

Up-regulated or higher (54):
- ABCC3 (ATP binding cassette subfamily C member 3)
- POGLUT2 (protein O-glucosyltransferase 2)
- TENT4A (terminal nucleotidyltransferase 4A)
- C6orf47 (chromosome 6 open reading frame 47)
- PRPF18 (pre-mRNA processing factor 18)
- ABAT (4-aminobutyrate aminotransferase)
- ATG4A (autophagy related 4A cysteine peptidase)
- ATP2B3 (ATPase plasma membrane Ca2+ transporting 3)
- AMZ2 (archaelysin family metallopeptidase 2)
- CPD (carboxypeptidase D)
- PON1 (paraoxonase 1)
- ARAP2 (ArfGAP with RhoGAP domain, ankyrin repeat and PH domain 2)
- IMPG1 (interphotoreceptor matrix proteoglycan 1)
- CBLL1 (Cbl proto-oncogene like 1)
- HADHA (hydroxyacyl-CoA dehydrogenase trifunctional multienzyme complex subunit alpha)
- DEFB1 (defensin beta 1)
- CEP76 (centrosomal protein 76)
- SPICE1 (spindle and centriole associated protein 1)
- CDK1 (cyclin dependent kinase 1)
- EPS15 (epidermal growth factor receptor pathway substrate 15)
- TLE1 (TLE family member 1, transcriptional corepressor)
- BMP7 (bone morphogenetic protein 7)
- ITSN1 (intersectin 1)
- COL10A1 (collagen type X alpha 1 chain)
- CREB1 (cAMP responsive element binding protein 1)
- GYG2 (glycogenin 2)
- IER3 (immediate early response 3)
- DYNC1LI2 (dynein cytoplasmic 1 light intermediate chain 2)
- ABCA1 (ATP binding cassette subfamily A member 1)
- DCUN1D4 (defective in cullin neddylation 1 domain containing 4)
- GLO1 (glyoxalase I)
- NR0B2 (nuclear receptor subfamily 0 group B member 2)
- PEA15 (proliferation and apoptosis adaptor protein 15)
- PKIG (cAMP-dependent protein kinase inhibitor gamma)
- DCTN1 (dynactin subunit 1)
- SIGLEC8 (sialic acid binding Ig like lectin 8)
- MAP2K7 (mitogen-activated protein kinase kinase 7)
- USP14 (ubiquitin specific peptidase 14)
- ATP5F1E (ATP synthase F1 subunit epsilon)
- BUB1 (BUB1 mitotic checkpoint serine/threonine kinase)
- CHD3 (chromodomain helicase DNA binding protein 3)
- NUP188 (nucleoporin 188)
- CDC42EP1 (CDC42 effector protein 1)
- ECHDC1 (ethylmalonyl-CoA decarboxylase 1)
- CRBN (cereblon)
- TAFAZZIN (tafazzin, phospholipid-lysophospholipid transacylase)
- ADRA1A (adrenoceptor alpha 1A)
- NSUN5P1 (NSUN5 pseudogene 1)
- ELK4 (ETS transcription factor ELK4)
- DSP (desmoplakin)
- CDH4 (cadherin 4)
- PLCE1 (phospholipase C epsilon 1)
- IFRD1 (interferon related developmental regulator 1)
- CNTFR (ciliary neurotrophic factor receptor)

Down-regulated or lower (84):
- ACTG1 (actin gamma 1)
- ADAR (adenosine deaminase RNA specific)
- AFF1 (ALF transcription elongation factor 1)
- AKAP8L (A-kinase anchoring protein 8 like)
- ALOX5AP (arachidonate 5-lipoxygenase activating protein)
- AMOT (angiomotin)
- APEH (acylaminoacyl-peptide hydrolase)
- APOA1 (apolipoprotein A1)
- APOE (apolipoprotein E)
- AREG (amphiregulin)
- ARHGEF18 (Rho/Rac guanine nucleotide exchange factor 18)
- ARID1A (AT-rich interaction domain 1A)
- ATP2A3 (ATPase sarcoplasmic/endoplasmic reticulum Ca2+ transporting 3)
- ATP6V0E1 (ATPase H+ transporting V0 subunit e1)
- ATP9B (ATPase phospholipid transporting 9B)
- BEX4 (brain expressed X-linked 4)
- BLNK (B cell linker)
- BLOC1S1 (biogenesis of lysosomal organelles complex 1 subunit 1)
- BMP15 (bone morphogenetic protein 15)
- C11orf71 (chromosome 11 open reading frame 71)
- CCDC91 (coiled-coil domain containing 91)
- CCL27 (C-C motif chemokine ligand 27)
- CCL4 (C-C motif chemokine ligand 4)
- CD7 (CD7 molecule)
- CFLAR (CASP8 and FADD like apoptosis regulator)
- CHERP (calcium homeostasis endoplasmic reticulum protein)
- CNOT3 (CCR4-NOT transcription complex subunit 3)
- CRTAP (cartilage associated protein)
- CTAGE1 (cutaneous T cell lymphoma-associated antigen 1)
- DECR2 (2,4-dienoyl-CoA reductase 2)
- DLGAP4 (DLG associated protein 4)
- DMAC2 (distal membrane arm assembly component 2)
- DNAAF2 (dynein axonemal assembly factor 2)
- DPM3 (dolichyl-phosphate mannosyltransferase subunit 3, regulatory)
- DR1 (down-regulator of transcription 1)
- DRAP1 (DR1 associated protein 1)
- DUSP4 (dual specificity phosphatase 4)
- EHMT1 (euchromatic histone lysine methyltransferase 1)
- FNDC4 (fibronectin type III domain containing 4)
- FUBP1 (far upstream element binding protein 1)
- GID8 (GID complex subunit 8 homolog)
- GJB3 (gap junction protein beta 3)
- GK2 (glycerol kinase 2)
- GNG12 (G protein subunit gamma 12)
- GRK6 (G protein-coupled receptor kinase 6)
- HESX1 (HESX homeobox 1)
- HOXA10 (homeobox A10)
- HSPH1 (heat shock protein family H (Hsp110) member 1)
- ICAM1 (intercellular adhesion molecule 1)
- IFI44L (interferon induced protein 44 like)
- IGFBP1 (insulin like growth factor binding protein 1)
- IGFBP2 (insulin like growth factor binding protein 2)
- IGHM (immunoglobulin heavy constant mu)
- IL17RC (interleukin 17 receptor C)
- IL22RA1 (interleukin 22 receptor subunit alpha 1)
- KCTD14 (potassium channel tetramerization domain containing 14)
- KDM3A (lysine demethylase 3A)
- KIF18B (kinesin family member 18B)
- LILRB3 (leukocyte immunoglobulin like receptor B3)
- NOLC1 (nucleolar and coiled-body phosphoprotein 1)
- NOX1 (NADPH oxidase 1)
- OR10J1 (olfactory receptor family 10 subfamily J member 1)
- PCK2 (phosphoenolpyruvate carboxykinase 2, mitochondrial)
- PCLAF (PCNA clamp associated factor)
- PIN1P1 (peptidylprolyl cis/trans isomerase, NIMA-interacting 1 pseudogene 1)
- PPIE (peptidylprolyl isomerase E)
- PROM1 (prominin 1)
- RB1 (RB transcriptional corepressor 1)
- RNPS1 (RNA binding protein with serine rich domain 1)
- RPS2 (ribosomal protein S2)
- RTN3 (reticulon 3)
- SLC1A1 (solute carrier family 1 member 1)
- SRCAP (Snf2 related CREBBP activator protein)
- SYDE1 (synapse defective Rho GTPase activating protein 1)
- TAF4 (TATA-box binding protein associated factor 4)
- TALDO1 (transaldolase 1)
- TANC2 (tetratricopeptide repeat, ankyrin repeat and coiled-coil containing 2)
- TGFB3 (transforming growth factor beta 3)
- TMEM156 (transmembrane protein 156)
- XK (X-linked Kx blood group antigen, Kell and VPS13A binding protein)
- ZNF148 (zinc finger protein 148)
- ZNF821 (zinc finger protein 821)
- ZNF83 (zinc finger protein 83)
- ZNF862 (zinc finger protein 862)
